Gene set: IL10RA
Species: Homo sapiens
Database: Harmonizome dataset LINCS L1000 CMAP CRISPR Knockout Consensus Signatures
Description: interleukin 10 receptor, alpha. The protein encoded by this gene is a receptor for interleukin 10. This protein is structurally related to interferon receptors. It has been shown to mediate the immunosuppressive signal of interleukin 10, and thus inhibits the synthesis of proinflammatory cytokines. This receptor is reported to promote survival of progenitor myeloid cells through the insulin receptor substrate-2/PI 3-kinase/AKT pathway. Activation of this receptor leads to tyrosine phosphorylation of JAK1 and TYK2 kinases. Two transcript variants, one protein-coding and the other not protein-coding, have been found for this gene. [provided by RefSeq, Jan 2009] (NCBI Entrez Gene Database, 3587)
Link: https://ncbi.nlm.nih.gov/gene/3587
Set type: gene perturbation
Association: gene-gene associations by differential expression of gene A following perturbation of gene B
Measurement: gene expression by L1000 assay

Increased expression (250):
GNAS DKK1 TNFSF10 EIF2S3 GPRC5A XIC SGK1 IFI27 LMO2 CXCL8 NRN1 DHRS2 ANXA3 FOXG1 S100A10 SPRR3 TACSTD2 MYBPC1 RNASET2 KRT13 WFDC2 TMEM243 SLC7A11 MET CEMIP
ANXA1 KCNJ15 WIF1 PIGP ERGIC2 TNFAIP3 CDKN1A ISG20 TNFRSF10B PTGS2 IFIT1 AK4 CFI NPM1 FABP7 SCGB1A1 HEY1 LGALS3BP SMC1A IFI44L SLC2A5 S100A2 SERPINA3 ODAM IFIT3
IL6ST SLC6A14 YIPF5 MSX1 OXA1L SLPI ABLIM1 CRK IFITM3 CCNG1 EDN3 PTHLH AREG BTG3 ZBTB38 FOLR1 SLC2A10 TGFBR2 EMP2 SERPINB8 LGALS13 CTTN TNNC1 DNAJA3 MRPL18
PMAIP1 DCBLD2 SLC35G2 NEDD9 STOM PRNP EZR ERGIC3 GYPC FXYD3 MPZL2 PDE4B LRP4 ZDHHC6 IFITM1 HOMER1 GPC3 CA2 C3 REEP5 LEPROT SOX11 ANXA2P2 CASP2 MNAT1
POU4F1 BFAR CNTN1 KLF6 CTSB SH3GLB1 LY96 NHS TRIM16 EXOC5 RPL14 HECA POLDIP2 AGPS BCAT1 AQP4 CX3CR1 NCOA4 FHL1 TCTA IGBP1 TNFRSF12A RELB DHRS3 CYP4B1
MOXD1 TAF10 RBMS1 RPL36 FOXF2 MARCHF5 MXI1 OPHN1 UBE2H OXTR ISG15 GSTK1 PPA1 CDCA4 ITGA2 ADORA2B DOK5 SNHG32 LINC00623 IL6 PRDX1 ZNF281 POPDC3 ASAP1 TRIM22
STON1 SAT1 RGS10 ELOVL2 HSPD1 MECOM PSMB7 KRT81 LIMS1 FABP4 ATF3 FGF9 GPR137B RPS6KA3 DNAJA1 B4GALT1 SET NFKBIA NAB1 MAFF RPL36AL MAP3K7CL CLEC2B ASS1 ELF1
CSTB IFNGR1 CREM EIF5 RSL1D1 PSMA7 TAC1 RPS14P3 ATP6V0E1 GNA13 LOX HSP90AA1 TFPI SRPX2 NSA2 CNN2 ATP5F1C ID2 ATP6V1G1 DAZAP2 RNF14 MYOF B2M ATP9A IL1R2
GPX1 RPP14 GPX7 ABCA8 DMD KRT5 IFI6 HBB CDC42SE1 SOX4 MT2A PPP1R15A IFI44 NXT2 MVP TSPAN1 EMX2 GPX2 MX2 BMP7 GRHPR TMEM230 FABP1 RGS1 SMPX
RGS4 IFI16 RPL35 ID3 TMOD3 DEFB1 LAMP3 YIPF6 H3-3B DRC9 IFITM2 TSPAN8 ANOS1 ADAM19 COPS7A CARMIL1 MRPS33 ATG5 HIGD2A RAB29 RNFT1 PIEZO2 MAGEA3 AKIRIN1 RGS13

Decreased expression (249):
SSBP2, RPS4Y1, MAP7, WDR7, KDM5D, EIF1AY, CYP1B1, NEFH, DEGS1, SCGB1D2, RAPSN, PRKAR2B, DPYSL2, AEBP1, TPSAB1, CDC20, MCOLN1, ANPEP, CPB1, PBX3, NFATC3, RTN1, NTS, CYFIP2, DDX3Y,
WASHC4, ZSCAN18, PDGFC, DLK1, STK26, DCLK1, MYB, PDGFRA, MZB1, MMP1, NID2, KANK2, SIDT2, OSBPL8, SCGB2A2, AKR7A2, DMXL2, GAL, RCAN2, DACH1, NOTCH3, AZGP1, REC8, HLA-DQA1, ATP2A3,
SKIC2, GAS1, SLC29A1, FASN, MYCN, TSPAN4, PLD3, LIN28A, ITGA4, CCL19, PLXNB2, NOVA1, TXLNA, NETO2, CBX5, TAGLN, PRKCB, RTN3, TRAF5, TOX3, RNF144A, COL6A2, IPO13, MCM7, MMP9,
MICALL2, GREM1, PLCB3, DAPK1, FADS1, PMP22, EPHX2, ISYNA1, PRKACB, SERPINE2, THY1, PLCXD1, MAP3K5, GUCY1B1, ADARB1, SMTN, SLC4A2, ULK1, JCHAIN, GALC, GSE1, SNX10, KCNK3, HOXC6, NOTCH2,
NINL, TMEM131L, ZBTB20, AP2A2, ACSL1, ACADVL, DGS2, INTS1, KIAA0930, NAPA, CKS1B, CLU, HOXB2, TMX4, RNF19B, ZZEF1, IQGAP2, VPS4B, CEP15, SLC37A4, DGKZ, MAZ, LMNB2, BASP1, SLC3A1,
PRKDC, PFKL, INA, ICAM2, SYNGR3, MAPKBP1, CXCL9, HMGB2, PDZRN3, CDC42BPA, SFRP4, RAI2, FCGR2B, PPP3CA, PRRC2A, NSF, ATG4B, EPS15, CLC, TUBB6, CCL13, GPSM2, PTP4A3, COMP, ACAA2,
SKIC3, MEIS1, USP20, EML3, RAP1GAP2, DNMT3B, DPT, C2CD5, KAT2B, ATP6V0A1, HIP1R, TM7SF2, GABBR1, IARS2, PTP4A2, CDKN2C, MFHAS1, PCDH9, ELN, EMILIN1, CASP10, TMPRSS4, COL15A1, IDO1, ZBTB7A,
XYLT1, TRIB2, GPRASP1, GBE1, USP9Y, LRP1, STAB1, PLA2G7, AGTR1, LBR, H1-0, FGL2, TSPAN12, DHRS11, NANOG, STK25, CLEC11A, SELENOP, PRUNE2, CRYM, ENG, LRFN4, MLPH, LEF1, CD209,
LTBP4, ZBTB16, SPINK2, FAM117A, PNPLA6, HMG20B, RAB8A, NARS1, AMPD2, OS9, WWP2, EHMT2, PDGFRL, CRISP3, ASMTL, COCH, STEAP3, THAP12, RPA1, BEX4, URGCP, COL3A1, AMT, GNA11, CD320,
RPRD2, KCND3, TCF4, MINK1, GUCY1A1, SMAD2, LMNA, COQ8A, ERG, MAGED1, KCNK5, ARID1A, NAXD, CCNF, DENND4B, PIMREG, PHGDH, SMG7, TMSB15A, NUMA1, LY75, CPA3, LGR4, NPAT
